Organism: Homo sapiens
Source: Harmonizome dataset DeepCoverMOA Drug Mechanisms of Action
Set type: drug perturbation
Association: gene-small molecule associations by differential expression of gene following small molecule perturbation
Measurement: protein expression by mass spectrometry

High expression (99):
- ITGAM (integrin subunit alpha M)
- ZNF410 (zinc finger protein 410)
- ZFP90 (ZFP90 zinc finger protein)
- FARP1 (FERM, ARH/RhoGEF and pleckstrin domain protein 1)
- H3C1 (H3 clustered histone 1)
- RNF145 (ring finger protein 145)
- ANKRD2 (ankyrin repeat domain 2)
- ZFAND2A (zinc finger AN1-type containing 2A)
- FMNL3 (formin like 3)
- ARL14EPL (ARF like GTPase 14 effector protein like)
- COL1A1 (collagen type I alpha 1 chain)
- RHOD (ras homolog family member D)
- RGN (regucalcin)
- ARHGEF39 (Rho guanine nucleotide exchange factor 39)
- RPS26 (ribosomal protein S26)
- LRRC58 (leucine rich repeat containing 58)
- COL2A1 (collagen type II alpha 1 chain)
- MYNN (myoneurin)
- SYTL3 (synaptotagmin like 3)
- CBLL1 (Cbl proto-oncogene like 1)
- IPMK (inositol polyphosphate multikinase)
- FGB (fibrinogen beta chain)
- PCLO (piccolo presynaptic cytomatrix protein)
- CTNND2 (catenin delta 2)
- NOLC1 (nucleolar and coiled-body phosphoprotein 1)
- BAIAP2 (BAR/IMD domain containing adaptor protein 2)
- ESPN (espin)
- DOCK11 (dedicator of cytokinesis 11)
- RHBDF1 (rhomboid 5 homolog 1)
- ACTL8 (actin like 8)
- FAM133B (family with sequence similarity 133 member B)
- KLHL18 (kelch like family member 18)
- PABPC1 (poly(A) binding protein cytoplasmic 1)
- NDUFA3 (NADH:ubiquinone oxidoreductase subunit A3)
- AXIN2 (axin 2)
- JPT1 (Jupiter microtubule associated homolog 1)
- ZNF275 (zinc finger protein 275)
- GABPB2 (GA binding protein transcription factor subunit beta 2)
- STC2 (stanniocalcin 2)
- ZNF766 (zinc finger protein 766)
- METTL25 (methyltransferase like 25)
- LYST (lysosomal trafficking regulator)
- LSM11 (LSM11, U7 small nuclear RNA associated)
- CDC6 (cell division cycle 6)
- SELENOI (selenoprotein I)
- CFAP97 (cilia and flagella associated protein 97)
- SLC7A1 (solute carrier family 7 member 1)
- TCEA2 (transcription elongation factor A2)
- AZIN1 (antizyme inhibitor 1)
- DAB2 (DAB adaptor protein 2)
- TCEANC2 (transcription elongation factor A N-terminal and central domain containing 2)
- ZSCAN25 (zinc finger and SCAN domain containing 25)
- SAMD4A (sterile alpha motif domain containing 4A)
- GET1 (guided entry of tail-anchored proteins factor 1)
- SLC35F2 (solute carrier family 35 member F2)
- ZC3H10 (zinc finger CCCH-type containing 10)
- RPL26 (ribosomal protein L26)
- SAPCD2 (suppressor APC domain containing 2)
- ZNF142 (zinc finger protein 142)
- WNT10B (Wnt family member 10B)
- SPATA7 (spermatogenesis associated 7)
- ZIC5 (Zic family zinc finger 5)
- AHI1 (Abelson helper integration site 1)
- BDNF (brain derived neurotrophic factor)
- NAV2 (neuron navigator 2)
- PUS10 (pseudouridine synthase 10)
- DUSP7 (dual specificity phosphatase 7)
- SKA2 (spindle and kinetochore associated complex subunit 2)
- ZNF513 (zinc finger protein 513)
- MTF1 (metal regulatory transcription factor 1)
- YBX3 (Y-box binding protein 3)
- PRR3 (proline rich 3)
- SLC2A3 (solute carrier family 2 member 3)
- YAE1 (YAE1 maturation factor of ABCE1)
- MAZ (MYC associated zinc finger protein)
- SP100 (SP100 nuclear body protein)
- AMD1 (adenosylmethionine decarboxylase 1)
- CDR2 (cerebellar degeneration related protein 2)
- CHRNA5 (cholinergic receptor nicotinic alpha 5 subunit)
- ANKRD13C (ankyrin repeat domain 13C)
- CCDC28A (coiled-coil domain containing 28A)
- SLC25A28 (solute carrier family 25 member 28)
- BAG4 (BAG cochaperone 4)
- NUFIP1 (nuclear FMR1 interacting protein 1)
- TRIB3 (tribbles pseudokinase 3)
- CMIP (c-Maf inducing protein)
- KDM4C (lysine demethylase 4C)
- CCDC73 (coiled-coil domain containing 73)
- MBTD1 (mbt domain containing 1)
- COQ7 (coenzyme Q7, hydroxylase)
- LAMTOR4 (late endosomal/lysosomal adaptor, MAPK and MTOR activator 4)
- PTPN18 (protein tyrosine phosphatase non-receptor type 18)
- GNB5 (G protein subunit beta 5)
- DPH6 (diphthamine biosynthesis 6)
- PIM1 (Pim-1 proto-oncogene, serine/threonine kinase)
- MYC (MYC proto-oncogene, bHLH transcription factor)
- ASPM (assembly factor for spindle microtubules)
- DNA2 (DNA replication helicase/nuclease 2)
- CDC25A (cell division cycle 25A)

Low expression (99):
- KLHL23 (kelch like family member 23)
- ZNF564 (zinc finger protein 564)
- HIVEP3 (HIVEP zinc finger 3)
- TLE5 (TLE family member 5, transcriptional modulator)
- AZGP1 (alpha-2-glycoprotein 1, zinc-binding)
- TMC6 (transmembrane channel like 6)
- TICAM1 (TIR domain containing adaptor molecule 1)
- SEMA3B (semaphorin 3B)
- KMT2C (lysine methyltransferase 2C)
- AKR1C2 (aldo-keto reductase family 1 member C2)
- INAVA (innate immunity activator)
- FHIT (fragile histidine triad diadenosine triphosphatase)
- ANO8 (anoctamin 8)
- FSTL3 (follistatin like 3)
- TOMM5 (translocase of outer mitochondrial membrane 5)
- DENND5A (DENN domain containing 5A)
- GLRX (glutaredoxin)
- TNFSF9 (TNF superfamily member 9)
- SGSH (N-sulfoglucosamine sulfohydrolase)
- KMT2B (lysine methyltransferase 2B)
- CDC26 (cell division cycle 26)
- ATP5PF (ATP synthase peripheral stalk subunit F6)
- NOTCH3 (notch receptor 3)
- PCBD2 (pterin-4 alpha-carbinolamine dehydratase 2)
- SPAG17 (sperm associated antigen 17)
- FBXL15 (F-box and leucine rich repeat protein 15)
- ABTB1 (ankyrin repeat and BTB domain containing 1)
- PIP (prolactin induced protein)
- KPNA5 (karyopherin subunit alpha 5)
- MED30 (mediator complex subunit 30)
- VGF (VGF nerve growth factor inducible)
- SLC35C1 (solute carrier family 35 member C1)
- DOCK3 (dedicator of cytokinesis 3)
- FBXL2 (F-box and leucine rich repeat protein 2)
- YPEL5 (yippee like 5)
- CFAP54 (cilia and flagella associated protein 54)
- NR4A2 (nuclear receptor subfamily 4 group A member 2)
- CLSTN3 (calsyntenin 3)
- DPY30 (dpy-30 histone methyltransferase complex regulatory subunit)
- TGFB1I1 (transforming growth factor beta 1 induced transcript 1)
- ARHGAP22 (Rho GTPase activating protein 22)
- TIMM10B (translocase of inner mitochondrial membrane 10B)
- SLC44A2 (solute carrier family 44 member 2 (CTL2 blood group))
- ADIRF (adipogenesis regulatory factor)
- PCDH1 (protocadherin 1)
- RASA4 (RAS p21 protein activator 4)
- S100A16 (S100 calcium binding protein A16)
- XTBD1 (XRN2 binding domain containing 1)
- APOBEC3F (apolipoprotein B mRNA editing enzyme catalytic subunit 3F)
- AP5S1 (adaptor related protein complex 5 subunit sigma 1)
- ARSD (arylsulfatase D)
- SPEG (striated muscle enriched protein kinase)
- SUPT3H (SPT3 homolog, SAGA and STAGA complex component)
- SHFL (shiftless antiviral inhibitor of ribosomal frameshifting)
- MIB2 (MIB E3 ubiquitin protein ligase 2)
- GDF15 (growth differentiation factor 15)
- HECW2 (HECT, C2 and WW domain containing E3 ubiquitin protein ligase 2)
- TRIAP1 (TP53 regulated inhibitor of apoptosis 1)
- HSH2D (hematopoietic SH2 domain containing)
- EIF4EBP2 (eukaryotic translation initiation factor 4E binding protein 2)
- CLIC3 (CLIC family member 3)
- DNAJB9 (DnaJ heat shock protein family (Hsp40) member B9)
- PTRHD1 (peptidyl-tRNA hydrolase domain containing 1)
- SLC16A7 (solute carrier family 16 member 7)
- NMRK1 (nicotinamide riboside kinase 1)
- INHBA (inhibin subunit beta A)
- TANGO2 (transport and golgi organization 2 homolog)
- PLEKHG1 (pleckstrin homology and RhoGEF domain containing G1)
- PPP1R15A (protein phosphatase 1 regulatory subunit 15A)
- LRP10 (LDL receptor related protein 10)
- HEXD (hexosaminidase D)
- ABCC3 (ATP binding cassette subfamily C member 3)
- RELCH (RAB11 binding and LisH domain, coiled-coil and HEAT repeat containing)
- LYSMD1 (LysM domain containing 1)
- PGPEP1 (pyroglutamyl-peptidase I)
- KCNN4 (potassium calcium-activated channel subfamily N member 4)
- PSAP (prosaposin)
- TMSB10 (thymosin beta 10)
- FKBP1A (FKBP prolyl isomerase 1A)
- IKBKG (inhibitor of nuclear factor kappa B kinase regulatory subunit gamma)
- LARP6 (La ribonucleoprotein 6, translational regulator)
- S100A6 (S100 calcium binding protein A6)
- PSEN1 (presenilin 1)
- GCC1 (GRIP and coiled-coil domain containing 1)
- KDELR3 (KDEL endoplasmic reticulum protein retention receptor 3)
- SLC27A1 (solute carrier family 27 member 1)
- GAB1 (GRB2 associated binding protein 1)
- PPP1R11 (protein phosphatase 1 regulatory inhibitor subunit 11)
- CYP1A1 (cytochrome P450 family 1 subfamily A member 1)
- ATE1 (arginyltransferase 1)
- TMPO (thymopoietin)
- ARHGEF40 (Rho guanine nucleotide exchange factor 40)
- NPHP1 (nephrocystin 1)
- LMLN (leishmanolysin like peptidase)
- CDKN1A (cyclin dependent kinase inhibitor 1A)
- AP1S2 (adaptor related protein complex 1 subunit sigma 2)
- AKTIP (AKT interacting protein)
- BPTF (bromodomain PHD finger transcription factor)
- ATP9A (ATPase phospholipid transporting 9A)

Gene list: Aztreonam
Link: https://pubchem.ncbi.nlm.nih.gov/compound/5742832
